Organism: Homo sapiens
Source: Enrichr library RNAseq Automatic GEO Signatures Human
Set type: genes differentially expressed between conditions of a GEO RNA-seq study

Up-regulated or higher (250):
ABCC3, AC009014.3, ACKR4, ADAMTS14, AKAP1, AKR1C3, AKR7A3, AKR7L, ALX1, ANG, ANKS4B, ANP32B, ANXA3, AREG, ARHGAP11A, ARHGAP11B, ARSL, ASAP2, ATF3, ATP1B1, ATP7B, BRI3BP, BTNL9, BUB1, C2orf72,
C6orf141, CA2, CA9, CAMK2N1, CAPN8, CARD10, CARMIL3, CCDC68, CCK, CDH16, CDH17, CDHR2, CDHR5, CDX2, CELSR3, CENPI, CGB5, CGN, CHRNA5, CLDN2, CLDN7, CLRN3, COL1A1, COL5A3, COMP,
CPNE6, CTAGE3P, CTSE, CYSTM1, DEGS2, DEPDC1B, DMBX1, DNAJC22, DSG2, EFNA2, EGR1, EGR2, EGR3, ELF3, ELF4, ELFN2, ENO1P4, ENO2, ENPEP, ENTREP2, EPCAM, EPHA10, EPS8L3, EPYC, ERBB3,
EXOC3L4, F2RL1, FAM222A, FAM3B, FARP2, FGFR4, FOSB, FOSL1, FOXA3, FOXH1, FREM2, FRMD5, GABRP, GAS2L3, GATA4, GATA6, GATM, GDF15, GFUS, GIPC2, GNAZ, GOLIM4, GPA33, GPR3, GPR35,
GPRC5A, GPRIN1, GPRIN3, GSDMB, H1-3, H2BC10, H2BC9, H3C7, H4C6, HCN3, HELZ2, HIP1R, HKDC1, HNF1A, HNF4A, IER3, IGF2BP3, IQGAP3, ITGA3, ITPKA, IYD, KIF14, KIF18B, KIF23, KLF2,
KLK7, KRT8, LAMB1, LBR, LGALS4, LINC03040, LIPH, LMNB1, LMTK1, LONRF3, LSR, MANEAL, MBOAT2, MCM3, MCU, MEST, MIA, MNS1, MNX1, MROH6, MST1R, MT2A, MTHFD2, MUC13, MYH1,
MYO10, MYO15B, MYO1A, MYO1E, MYO7B, NAPRT, NCEH1, NEK2, NGEF, NHERF4, NHSL1, NPNT, NQO1, NR4A1, OAS3, OCLN, ODC1, OSBPL7, PBLD, PCDH1, PCSK9, PDX1, PDZD8, PHLDA2, PLCD3,
PLEKHA6, PLK1, PLXNA3, POGLUT2P1, PRKCA, PRR15L, PSG4, PTPRH, PTPRR, PVR, RAB3B, RFLNA, RHOB, RHPN2, RND1, RNF128, RNF157, RP11-314N13.10, RP11-575G13.2, RP11-673C5.1, RP11-74C1.2, S100P, SALL4, SAP30, SAPCD2,
SCN8A, SEPTIN3, SEPTIN8, SERPINA4, SERTM2, SGK2, SHROOM3, SLC12A2, SLC12A7, SLC16A1, SLC20A1, SLC26A6, SLC37A1, SLC39A14, SLC39A5, SLC7A11, SMC1A, SMC1B, SMG1P4, SMIM24, SOWAHA, SPAG5, SRC, SRCIN1, SRMS,
SSTR5, SYT13, TAP2, TM4SF4, TM4SF5, TMC7, TMEM238L, TMEM97, TMPRSS2, TMT1B, TPM1, TRIB3, TRIM15, TRNP1, TSPAN15, TSPAN8, TTLL6, TUFT1, USH1C, VASP, VEGFA, VIL1, VILL, WNK4, XKR9

Down-regulated or lower (250):
A4GALT AASS ABCA10 ABCA8 ABTB3 AC004004.2 AC009133.22 ACADL ADCYAP1R1 ADRB2 AF186192.5 AKAP19 ALPP AMY1A AMY1B ANAPC1P1 ANKFN1 ANKRD35 ANO3 APOB APOD B3GALNT1 BASP1P1 BCAM BHLHE41
BPIFB2 C11orf71 C4BPA C6orf15 CA10 CACHD1 CAPSL CCDC85A CCPG1 CD8B CDH12 CDH26 CES1 CHAD CHCHD10 CHST6 CHST8 CHST9 CILP CLDN10 CLIC5 CMTM4 CNTN3 CP CPAMD8
CRISPLD1 CTB-95D12.1 CTC-432M15.3 CTC-447K7.1 CUX2 CX3CL1 CYP4X1 DCHS2 DDIT4L DEFB1 DLGAP2 DLX5 DMRTA1 DNAI2 DTX4 DUX4L27 ENPP5 ENTPD3 ENTREP1 ERICH3 ESPN ESRRG EYA2 FCGBP FGD5
FGF9 FMOD FOLR1 FOXC1 FOXI2 GAPDHP54 GLDN GLYATL2 GNAO1 GPRC5C GPX3 GRIA2 GSTT2B GUCY1A2 HES2 HLA-DRB3 HS6ST1 HS6ST3 IGF1R IGHV1-46 IGHV3-75 IGHV3OR16-9 IGHV4-34 IGHV4-59 IGKV1-37
IGKV1-8 IGKV2-24 IGKV3-11 IGLV3-16 IGLV3-19 IGLV3-21 ILDR1 IRAK3 IRX3 IRX6 ITGA8 ITIH5 KCNJ15 KRT23 LDC1P LDOC1 LHFPL1 LHX1 LPAR3 LTF MAML2 MAP2K6 MAP6 MAPK10 MCCD1
MEI4 MEX3B MGAT3 MIMS2 MOAP1 MPPED2 MSMB MSX1 MTURN MXD4 MYBPC2 MYLIP NATD1 NDNF NDP NEXMIF NFIA NOC2LP1 NOP53 NPTX2 NRXN3 NUDT3 NUS1P2 OR2A20P PALMD
PAM PAX2 PCDH20 PCDH7 PDZD2 PKHD1L1 PLAG1 PODXL PREX2 PRSS12 PTGER2 RBBP9 RGS7BP RIC3 RIMBP3B RIMS1 RNF180 RORB RP11-343C2.9 RP11-507K12.1 RP11-65B7.2 RP13-213K19.1 RPS26 RRAGD RTL10
RUNDC3B RUNX3 SAA1 SAA2 SAA2-SAA4 SAA4 SBSPON SCGB1D2 SCGB2A1 SCN9A SCNN1B SCNN1G SFRP1 SGCD SHH SLC11A2 SLC15A2 SLC16A12 SLC25A47P1 SLC30A1 SLC39A8 SLC5A8 SLITRK6 SLPI SMIM1
SMIM10L2A SMIM14 SMPD1 SNCAIP SORD SORL1 SOX17 SPATA18 SRGAP3 STC1 STEAP3 STX18 SUSD2 SYNGR1 TACR1 TAFA5 TCN1 TCTA TGM2 THSD4 TMEM178B TMEM205 TMPRSS13 TMX4 TRAV30
TRIM68 TSHZ1 TSPAN12 TSPAN32 UNC5D VSTM2L VWA5B2 WARS1P1 WDR86 WNT4 ZFP28 ZNF132 ZNF134 ZNF204P ZNF253 ZNF334 ZNF423 ZNF503 ZNF626 ZNF676 ZNF727 ZNF737 ZNF836 ZNF98 ZSCAN31

Gene list: Cervical Adenocarcinoma Normal Tissues GSE145372 1
Study: GSE145372
